Organism: Homo sapiens
Source: Enrichr library LINCS L1000 Chem Pert
Set type: genes differentially expressed after treatment with a drug or compound
Resource: https://clue.io/

Up-regulated or higher (93):
- ABCC3 (ATP binding cassette subfamily C member 3)
- AKR1B1 (aldo-keto reductase family 1 member B)
- AKR1C1 (aldo-keto reductase family 1 member C1)
- AKR1C2 (aldo-keto reductase family 1 member C2)
- ANKRD10 (ankyrin repeat domain 10)
- AQP3 (aquaporin 3 (Gill blood group))
- ASS1 (argininosuccinate synthase 1)
- AUTS2 (activator of transcription and developmental regulator AUTS2)
- BTG1 (BTG anti-proliferation factor 1)
- C14orf132 (chromosome 14 open reading frame 132)
- C1S (complement C1s)
- CA12 (carbonic anhydrase 12)
- CCL5 (C-C motif chemokine ligand 5)
- CD44 (CD44 molecule (IN blood group))
- CDC50B (cell division cycle 50 P4-ATPase accessory subunit B)
- CEACAM5 (CEA cell adhesion molecule 5)
- CES1 (carboxylesterase 1)
- CFD (complement factor D)
- CHI3L1 (chitinase 3 like 1)
- CLC (Charcot-Leyden crystal galectin)
- CRABP2 (cellular retinoic acid binding protein 2)
- CXADR (CXADR cell adhesion molecule)
- CYP4B1 (cytochrome P450 family 4 subfamily B member 1)
- DKFZP586I1420 (uncharacterized protein DKFZp586I1420)
- EFEMP1 (EGF-like fibulin extracellular matrix protein 1)
- EFS (embryonal Fyn-associated substrate)
- EHD3 (EH domain containing 3)
- FBLN1 (fibulin 1)
- FBXL12 (F-box and leucine rich repeat protein 12)
- FCGBP (Fc gamma binding protein)
- GCLC (glutamate-cysteine ligase catalytic subunit)
- GM2A (ganglioside GM2 activator)
- GOLGA8A (golgin A8 family member A)
- GOLGA8B (golgin A8 family member B)
- GPNMB (glycoprotein nmb)
- H2BC5 (H2B clustered histone 5)
- HILPDA (hypoxia inducible lipid droplet associated)
- HLA-DQA1 (major histocompatibility complex, class II, DQ alpha 1)
- HNMT (histamine N-methyltransferase)
- HPGD (15-hydroxyprostaglandin dehydrogenase)
- IFI27 (interferon alpha inducible protein 27)
- IFI44L (interferon induced protein 44 like)
- IFITM1 (interferon induced transmembrane protein 1)
- IGFBP5 (insulin like growth factor binding protein 5)
- INAVA (innate immunity activator)
- IRF9 (interferon regulatory factor 9)
- KDM3A (lysine demethylase 3A)
- KRT15 (keratin 15)
- KRT19 (keratin 19)
- KRT23 (keratin 23)
- LXN (latexin)
- LY96 (lymphocyte antigen 96)
- MEIS1 (Meis homeobox 1)
- MMP1 (matrix metallopeptidase 1)
- MUC16 (mucin 16, cell surface associated)
- MXRA5 (matrix remodeling associated 5)
- NCOA2 (nuclear receptor coactivator 2)
- NR3C1 (nuclear receptor subfamily 3 group C member 1)
- OPN3 (opsin 3)
- ORAI3 (ORAI calcium release-activated calcium modulator 3)
- PAK6 (p21 (RAC1) activated kinase 6)
- PIGV (phosphatidylinositol glycan anchor biosynthesis class V)
- PLK2 (polo like kinase 2)
- PRAF2 (PRA1 domain family member 2)
- PRDX2 (peroxiredoxin 2)
- PTN (pleiotrophin)
- RARRES1 (retinoic acid receptor responder 1)
- RARRES2 (retinoic acid receptor responder 2)
- RGS1 (regulator of G protein signaling 1)
- SELENBP1 (selenium binding protein 1)
- SH3BGRL (SH3 domain binding glutamate rich protein like)
- SLC16A2 (solute carrier family 16 member 2)
- SLC35E2B (solute carrier family 35 member E2B)
- SMAD3 (SMAD family member 3)
- SOX11 (SRY-box transcription factor 11)
- SPDEF (SAM pointed domain containing ETS transcription factor)
- SPG11 (SPG11 vesicle trafficking associated, spatacsin)
- ST6GAL1 (ST6 beta-galactoside alpha-2,6-sialyltransferase 1)
- STC1 (stanniocalcin 1)
- STON1 (stonin 1)
- STS (steroid sulfatase)
- SULF1 (sulfatase 1)
- SYNE2 (spectrin repeat containing nuclear envelope protein 2)
- TEK (TEK receptor tyrosine kinase)
- TFPI2 (tissue factor pathway inhibitor 2)
- THY1 (Thy-1 cell surface antigen)
- TMT1A (thiol methyltransferase 1A)
- TPBG (trophoblast glycoprotein)
- TRIM29 (tripartite motif containing 29)
- TSC22D3 (TSC22 domain family member 3)
- WDR45 (WD repeat domain 45)
- XIST (X inactive specific transcript)
- YPEL5 (yippee like 5)

Down-regulated or lower (51):
ACTB ARF1 ATP1B1 ATP6V0E1 BLMH C6orf62 CARMIL1 CDC25A CXCL3 DDX39A DRAP1 ECI2 EGR1 EIF5A ELAVL1 ENO1 FOLR1 FOSL1 GAL GLIPR1 HMGCS1 IER3 IFRD2 LTF LYN
MAP7 MAPKAPK3 MICAL2 MYBL2 MYBPC1 NPY ODC1 PDLIM2 PHB1 PHLDA2 PLK1 POLE2 PPIF PRMT1 PRPF4 PTX3 RAC2 RAD23B RFC3 RPL37A RPL38 RPS11 SLC3A1 SNRPB TWF2
UBE2S

Gene set: LJP005 MCF10A 24H-AZD-6482-10
